Organism: Homo sapiens
Source: Enrichr library LINCS L1000 Chem Pert
Set type: genes differentially expressed after treatment with a drug or compound
Resource: https://clue.io/

Up-regulated or higher (54):
ADH5 AFF1 ARFIP1 ARID5B ASB4 ATF5 ATF7IP ATP2B2 ATP6V0E1 ATXN2L BAZ2A BCL6 C11orf71 CCDC144A CCR1 CEP85 CREBBP CUL5 CYP1A2 DBR1 DGCR6L DNAJC6 DPY19L4 EDEM1 FAM135A
FAT1 FBXL6 FRZB GBE1 GLI2 GPER1 HRH3 IFT81 LDB1 LGI1 MAPKBP1 MOG NFIL3 NPHP4 NRTN OR10J1 P2RY13 PGM1 PKP3 PLS1 PPIL2 PRCP RENBP SHTN1 SKP1
TIPARP TRIM13 ZNF10 ZNF451

Down-regulated or lower (91):
AAK1, ABCA5, ABCA6, ADD3, AKR1B1, AKT1, ALX3, AMIGO2, ANKRA2, APMAP, AQP1, ARHGAP35, ASAH1, ATP2C1, ATP5F1D, ATP6V1D, BBIP1, BET1, BOP1, BTD, C6orf62, CALY, CARMIL1, CDHR1, CDKN2D,
CEP135, CIAO3, CLINT1, CMAS, CPNE6, CUL9, CYLD, CYP3A43, DMAC2L, DNAI2, DNASE1L1, EBAG9, EIF4EBP1, ERLIN1, F7, FTSJ1, GAS2, GMPPA, GP2, GPX2, GTF2E2, HDC, HLA-DRA, HNRNPAB, KIF22,
KLHL35, LAPTM4A, LHX1, LINC00574, LST1, MVB12B, MYL9, NALF2, NPC1, NRP1, NUP62, PMAIP1, POLR1HASP, PPARG, PPWD1, PROS1, PRR5, PTPN21, SEC63, SH3BP5, SLC27A3, SNHG20, SZRD1, TANC2, TGFBR2,
TMEM230, TMEM97, TNIP1, ULK2, WASHC3, XBP1, XPNPEP2, ZNF839, ZNF84, ZNF91, ZNF93, ZNHIT1, ZNRF4, ZP2, ZPBP, ZRSR2

Gene set: CPC015 A549 24H-nadolol-10.0
